Organism: Homo sapiens
Source: Harmonizome dataset Tahoe Therapeutics Tahoe 100M Perturbation Atlas
Set type: drug perturbation
Association: gene-drug perturbation associations by differential expression of gene following drug perturbation
Measurement: gene expression by RNA-seq

Increased expression (100):
SPARC, DLG1, ZFP36L1, AKAP12, COPA, MYADM, P4HA1, IGFBP3, CD109, PCBP2, TIMP2, CYLD, ABCA1, ADAM17, ABCC4, POTEF, FNIP1, HERC4, SERPINE1, WAC, ZEB1, RAB6A, RABGEF1, MLLT10, HDAC9,
UBA6, ADM, RALA, OPTN, ZNF148, ADAM9, HIP1, ATP2B4, ARIH1, B2M, MNT, ERBIN, FAM107B, TTC3, SMG1, MMP12, ZBTB43, RNMT, PDIA3, CYTH3, MMAB, ITSN2, KDM6A, HELZ, SPIRE1,
CNOT2, KMT2E, PIAS1, ENO2, PHLDA1, HILPDA, GOLGA4, ACAP2, ATP8B1, FCHSD2, PIK3C2A, BNIP3L, UBAP1, UGCG, CSTB, PHC3, INSIG2, S100A6, NOTCH2, TSC22D2, UBE2H, UBE2R2, MSN, TGFB1, GADD45B,
MARK3, IGF2BP2, LPCAT2, RBPJ, CTBP2, FBXO11, PDXDC1, ETS1, UBE2B, SEC63, GULP1, DDIT3, GARS1, RNF24, ARID4B, FOSL1, ITCH, UBC, EIF1, LCOR, PHLDB2, NDRG1, RAB1A, DCAF7, RAB18

Decreased expression (100):
- HSPA5 (heat shock protein family A (Hsp70) member 5)
- DCBLD2 (discoidin, CUB and LCCL domain containing 2)
- AHNAK (AHNAK nucleoprotein)
- NAV1 (neuron navigator 1)
- CD44 (CD44 molecule (IN blood group))
- FBN1 (fibrillin 1)
- THBS2 (thrombospondin 2)
- STAT1 (signal transducer and activator of transcription 1)
- COL3A1 (collagen type III alpha 1 chain)
- COL1A2 (collagen type I alpha 2 chain)
- PARP14 (poly(ADP-ribose) polymerase family member 14)
- MX2 (MX dynamin like GTPase 2)
- MEIS2 (Meis homeobox 2)
- MAP1B (microtubule associated protein 1B)
- HLA-B (major histocompatibility complex, class I, B)
- MT2A (metallothionein 2A)
- RIGI (RNA sensor RIG-I)
- IFIH1 (interferon induced with helicase C domain 1)
- TMSB4X (thymosin beta 4 X-linked)
- PODXL (podocalyxin like)
- S100A10 (S100 calcium binding protein A10)
- SAMD9 (sterile alpha motif domain containing 9)
- ZBTB20 (zinc finger and BTB domain containing 20)
- RRBP1 (ribosome binding protein 1)
- IFI16 (interferon gamma inducible protein 16)
- LOXL2 (lysyl oxidase like 2)
- DST (dystonin)
- SUCNR1 (succinate receptor 1)
- CACNA2D3 (calcium voltage-gated channel auxiliary subunit alpha2delta 3)
- IFIT3 (interferon induced protein with tetratricopeptide repeats 3)
- HSP90B1 (heat shock protein 90 beta family member 1)
- COL5A2 (collagen type V alpha 2 chain)
- TMSB10 (thymosin beta 10)
- RNF213 (ring finger protein 213)
- TPT1 (tumor protein, translationally-controlled 1)
- PRELID2 (PRELI domain containing 2)
- COL5A1 (collagen type V alpha 1 chain)
- CAVIN1 (caveolae associated protein 1)
- CDK6 (cyclin dependent kinase 6)
- GLIS3 (GLIS family zinc finger 3)
- PRSS23 (serine protease 23)
- SCD (stearoyl-CoA desaturase)
- CCND1 (cyclin D1)
- EIF2AK2 (eukaryotic translation initiation factor 2 alpha kinase 2)
- ARHGEF10 (Rho guanine nucleotide exchange factor 10)
- RSAD2 (radical S-adenosyl methionine domain containing 2)
- LMNA (lamin A/C)
- OSMR (oncostatin M receptor)
- FBXL7 (F-box and leucine rich repeat protein 7)
- ANXA2 (annexin A2)
- KLF7 (KLF transcription factor 7)
- NUCKS1 (nuclear casein kinase and cyclin dependent kinase substrate 1)
- NAV2 (neuron navigator 2)
- FLNA (filamin A)
- COL4A2 (collagen type IV alpha 2 chain)
- DDX5 (DEAD-box helicase 5)
- HLA-C (major histocompatibility complex, class I, C)
- SPTBN1 (spectrin beta, non-erythrocytic 1)
- SLC38A1 (solute carrier family 38 member 1)
- HDLBP (high density lipoprotein binding protein)
- APP (amyloid beta precursor protein)
- RUNX1 (RUNX family transcription factor 1)
- PDE4D (phosphodiesterase 4D)
- ACTG1 (actin gamma 1)
- ZNFX1 (zinc finger NFX1-type containing 1)
- IFITM1 (interferon induced transmembrane protein 1)
- PXDN (peroxidasin)
- FSTL1 (follistatin like 1)
- NHS (NHS actin remodeling regulator)
- IFITM3 (interferon induced transmembrane protein 3)
- AHNAK2 (AHNAK nucleoprotein 2)
- RRM2 (ribonucleotide reductase regulatory subunit M2)
- SAMD9L (sterile alpha motif domain containing 9 like)
- BRIP1 (BRCA1 interacting DNA helicase 1)
- EFNA5 (ephrin A5)
- IMMP2L (inner mitochondrial membrane peptidase subunit 2)
- HSP90AA1 (heat shock protein 90 alpha family class A member 1)
- CENPF (centromere protein F)
- CALM2 (calmodulin 2)
- RPL35A (ribosomal protein L35a)
- ITGB1 (integrin subunit beta 1)
- HS3ST3A1 (heparan sulfate-glucosamine 3-sulfotransferase 3A1)
- DDX60L (DExD/H-box 60 like)
- NPR2 (natriuretic peptide receptor 2)
- DKK3 (dickkopf Wnt signaling pathway inhibitor 3)
- ARF1 (ARF GTPase 1)
- SPATS2L (spermatogenesis associated serine rich 2 like)
- ANTXR1 (ANTXR cell adhesion molecule 1)
- MDM2 (MDM2 proto-oncogene)
- TDRD7 (tudor domain containing 7)
- WARS1 (tryptophanyl-tRNA synthetase 1)
- ACTN4 (actinin alpha 4)
- ADAR (adenosine deaminase RNA specific)
- CDH13 (cadherin 13)
- CANX (calnexin)
- TFPI (tissue factor pathway inhibitor)
- P4HA2 (prolyl 4-hydroxylase subunit alpha 2)
- HNRNPA2B1 (heterogeneous nuclear ribonucleoprotein A2/B1)
- TUBB4B (tubulin beta 4B class IVb)
- RPS24 (ribosomal protein S24)

Gene set: Oxaprozin_A-172
Oxaprozin perturbation in A-172 cell line (Tahoe Therapeutics)
